# BRD-K31197843

Organism: Homo sapiens
Source: Harmonizome dataset LINCS L1000 CMAP Chemical Perturbation Consensus Signatures
Set type: small molecule perturbation
Association: gene-small molecule associations by differential expression of gene following small molecule perturbation
Measurement: gene expression by L1000 assay

Increased expression (236):
SMG7, GUCA1A, MROH7, GRIK4, CHML, HCRTR1, EPRS1, CEP85, AREL1, ARR3, GYPE, CACNA1I, HK1, CDC14A, ATG2B, FARP2, GP2, GPR25, GRN, SLC12A1, MTM1, DMWD, VCL, F2RL3, GYPA,
MBD1, CLDN14, ZNF157, CBLL1, HNRNPA3P1, ULK1, SRGAP3, EIF5B, GARS1, VSX1, FAM50A, EXOSC1, TOMM70, FOXJ3, ECEL1, STEEP1, PGM3, CEMIP2, USP32, BRAP, TEX261, ADAR, CDR2, TMEM158, GTPBP1,
SPTLC3, TOMM34, PDPK1, LIMS2, SLC5A6, ADD1, SAR1A, RPS6KA2, ZRSR2, GLP2R, CDX2, SEC31A, ZNF550, EPB42, DRD2, MTMR10, MPHOSPH10, TAPBP, TECR, LPIN1, PPM1B, HHLA2, WAPL, PRKN, GAK,
CDON, NMNAT2, FBXO7, SLC25A31, EP300, SCN2B, OR2W1, SCAMP5, ZNF263, SULT1A2, SH3BP5, ERVMER34-1, KCTD13, CTNNBL1, TXK, THOC2, DDI2, USP12P1, ZNF749, ASMT, COBL, MON1B, WARS1, OR2J2, CLC,
ACSL6, SLAMF1, IL18R1, DPYSL2, SUSD6, RAB9BP1, UBR4, MEPE, PRPF3, FECH, TATDN2, BCAP31, WDTC1, UBA1, ZBTB7C, TMEM97, KLHL18, SLC9A1, MOSPD1, CYTH1, KIAA0232, SMC1A, TEX14, ATG4A, ACTN3,
PCYT1B, ATP6AP1, GPR50, ZNF471, DTX3, YKT6, KATNB1, POU6F1, CRYBG1, SPAST, KLK1, PF4, IFNA1, TECTA, RAC1, MAP4K4, ASMTL-AS1, CCDC47, NOSIP, CHKA, MAGEC3, HBQ1, RHD, PLOD3, NTRK3,
DDX4, UBN1, SAP30L, LGALS3, PSEN1, RUNX2, PTPN4, KCNJ14, NXF1, MACO1, DDIT3, IL33R, MKRN1, BMP6, TIAM1, NOL3, SMARCA2, IDS, SNX29, MTMR3, NAA60, FBXW11, MEF2A, PTP4A2, ANAPC5,
RPS27, FNBP1L, ELOA, SLC46A3, GCM2, DGCR5, UBQLN3, SPICE1, PIGG, PAPOLG, PRG2, CUL3, AANAT, SIRT1, SLC26A3, COG5, CABP5, UBE3A, CTRL, PARP12, PARM1, PIKFYVE, ARHGEF7, MYCT1, ZZEF1,
AHSP, UXS1, SYNE2, AFF1, ZBTB7A, CRYBG3, CNNM4, PACSIN2, HAUS6, PRKX, IQSEC1, SUV39H2, STAB2, IRF7, ADD2, REPS2, OCM2, NKX6-1, EGF, MAGEB2, IFNA2, ZNF234, CCDC186, TMBIM6, MAPKAPK2,
AURKAIP1, GABRA2, IL2RG, GNE, RGS6, GPR157, MYOM2, SMPD3, HECTD3, ANK3, HERC1

Decreased expression (287):
TAS2R4 TAAR3P TINF2 MYO15A MRPS28 ELAC1 ARHGAP24 GTF2H1 WARS2 C11orf58 ZNF76 GABRA1 TAAR2 PADI1 TBCB ABT1 ZNF33B COMMD10 GTF2A2 TMEM248 RFC2 MYCBP PTPN7 CCR6 GML
NDUFB5 ZIM2 EVI2A PNLIPRP1 CD58 GNAO1 NDUFS4 ZNF195 MRPL11 ZFP30 ERO1A PRKY PCLAF ELP6 ZNF43 GMPR2 PDHB POT1 RYK SLC1A2 MRAS METTL8 NSA2 CLNS1A MOCS3
PARL RSRC1 ACTR1B MIS18A MTUS2 HNMT MED28 PITX1 MRPL48 CRTC1 P2RY10 SARS2 RBM3 MRPL58 RANBP1 TM2D1 GEMIN2 CCR7 ZMYND11 FAS MDFI LSM6 MRPS27 NME6 CHMP1B
LYRM2 INPP1 PCID2 FAM216A IMPG2 RGS1 BET1L FAM32A MAIP1 RNF122 SLC2A11 HNRNPF MRPL13 HOXB2 RPS16 GPRIN2 IER3IP1 MCM3AP-AS1 PHC3 BCL2L2 EIF2B5 PDCD6 COX10 MTNR1A SACK1E
EEF1E1 PRDX3 ZKSCAN7 NMD3 DUSP12 DSG3 HIKESHI COQ3 GPX1 MED31 MMACHC TULP1 GTF2H4 STAU2 CARTPT ATG5 VAPB TMEM126B IL10RB GSTA4 CYRIB RPS6KA4 GLTP ARL2BP CSF2RA
SLC66A1 LIPF ZNF614 TSPAN32 SPRR1A FUZ MAGOH RAD50 LARP7 SELENOT RPS8 ZNF35 COA4 ARHGEF17 NUP160 UQCC1 PTAFR UBE2V2 PSMA1 LAMTOR5 FOLR2 IFT52 MTNR1B RBM7 ATG7
PSMB5 DPH5 ATF6 SPRR1B GNAI3 CHCHD2 SCP2 EYA2 ZNF274 STOML2 TYMS SIGLEC15 WDR70 GPHN HPSE2 CREB1 PCDHA3 OR5I1 PCDHGA10 CFAP20 COQ9 NDUFA2 AUH MKRN3 NDUFAF1
CRYZL1 TRMO GIN1 ARHGAP15 CYC1 BAG2 LYRM4 SDHB MYOC PSCA ZNRF4 GABRB1 MYC DUS2 ANP32A COPS2 RAD51D CDKL2 ZNHIT3 CCND1 DCTPP1 KRT10 PDPR BMP3 SMIM8
SUCLG2 DMAC2L SDHC AGK HES2 ILF2 SNAPC3 RPP14 FUT2 KIF5B MRPS18A NIT1 PRMT5 PRKG2 RXYLT1 RASL12 DAZAP2 DYRK4 PIGC NXT1 DDX47 SNRPD1 ZNF7 NDUFB2 TMEM14B
CTLA4 MUC6 TGIF1 ACR YWHAQ RNFT1 CRYGC B2M ULBP1 SLC5A5 HSBP1 SPRR2B HLA-DMB CD69 ADH7 LIN7B HLA-DRA SPRR3 LRRC61 CCNH METTL3 USP13 GINS1 RSL24D1 NRXN1
RNF139 RANBP17 MYNN KLK15 DSCC1 OSGEP LAIR1 DRC4 USP14 GDE1 HSPB6 ATP4A MUC4 ID2 LY6D EMC9 TAF1 LSM1 RAB23 SLFN12 GPSM3 CYB5R4 ZNF426 MSRB2 RALGPS2
PDCD5 DNAJC24 PGGT1B YBX3 ZNF136 CAB39L CDKN2AIP TNPO2 CDK20 RGCC TUT4 HSPE1
